Gene set: MCF7 BUSULFAN 10NM 24H
Species: Homo sapiens
Database: Enrichr library Sciplex Drug Perturbation Signatures 2025
Set type: genes differentially expressed after treatment with a drug or compound
Resource: https://jaspar.elixir.no/

Up-regulated or higher (498):
ARID2 ZYG11B ERC1 PGCKA1 ROCK2 CDK4 TMED10 ZZEF1 LY6E ZFAND3 TECPR2 AMZ1 RAB3D RDX BRD2 EEF1AKMT1 DHX15 TTC3 RBM39 UBE4B TMEM64 GNGT1 OTUD7B METAP2 ITPR2
ELP2 ATXN7L3B GREB1 PLXND1 SARS2 OXSR1 TOGARAM1 HP1BP3 BPTF SPOPL CMBL EIF3B ADIPOR2 EPS8 CHST15 NSMAF MBD5 MACROD2 RNF24 ZBTB4 FHIT SMARCC1 RAD51B ATP6V0D1 ZDHHC20
ADCY9 EIF4ENIF1 ARID1B ELOF1 CCDC92 PDPR GIGYF2 FZR1 XRN1 SEPHS2 CASK RET ENTREP1 CCAR1 PTK2 STC2 NRG3 CHD3 EEIG1 SAP130 AP1G1 MYO6 STX8 KMT2A ATP6V1G1
RMND5B LGALS3 PRPF38B DGKD HILPDA TAOK3 DDX49 TMEM248 SERINC5 SCAMP2 ARHGAP5 CEP128 PRKAR2A SCD STX16 SLC22A5 LRRFIP2 PHACTR4 ADCY1 CCSER1 CBFA2T2 ARPC1B SMG6 CEP350 PPP2R2A
PFKFB4 SOX4 PKN2 BOD1L1 TRAPPC9 NCOR2 GNAS MRS2 PRXL2A SCRN1 MYO1B RC3H1 UGGT2 IFT43 VCP DDX50 RBM33 AK1 DYNC1LI2 PPP3CA RABEP1 WDFY3 SLC24A3 PKM UBR5
CTNND2 EP400 ANKRD17 COP1 LATS1 BABAM2 EDA IGFBP5 DCAF5 ATMIN ACBD6 TASOR MDGA2 TAC4 PLCB1 MACROH2A1 TRIO GPRC5A KRT8 TTC23 FILIP1L NCKAP1 PEAK1 CUEDC1 CALCR
PAPSS2 RNF216 CWC27 BAZ2B PACS1 TSC22D2 DYNC1H1 PJA2 TCF12 TACC1 TAOK1 LARGE1 ZKSCAN1 LRBA CENPE HERC1 TOP2B TUBA1C SPATS2 TNRC18 NPRL3 MYBL1 SPTSSB DCDC2 CLEC16A
GOLGA4 FKBP4 CLASP2 ADAMTS19 MED13L CDC42SE1 EPB41L5 RAD21 DIAPH1 SETBP1 NDUFS8 JPT1 MBNL1 LMBR1 CCNI SPG7 ZNF609 SLC38A2 SFPQ ASS1 PIK3R1 FOXJ3 AMBRA1 PDS5B EIF4B
CADM1 DSPP FAM120A GRHL2 STXBP5 PSMA7 VHL ARHGAP24 DIP2B PDZRN3 ZNF217 DNAJC13 NUP58 PCM1 SLC6A14 TMEM106B ZNF91 PLOD2 MCCC2 TBC1D9 TASOR2 DNAJC7 SFXN2 EHMT1 NCKAP5
AFTPH TRIM56 RBM6 ADRM1 UVRAG GNB1 BAZ1A TMTC2 AP1M2 CCDC59 PREX1 KANK2 RSF1 TTC7B ZFR PKNOX1 SORT1 JARID2 MLXIP MXD4 VPS13B RGS6 SEMA4D PTPRK ZNF394
KIF3A LURAP1L KIF21A PRRC2C CYP1B1 EIF2AK2 TENT4B DCTN1 RAPGEF2 NPAS2 MPHOSPH9 COL12A1 FBXO42 ASAP2 ATRNL1 BCAS3 PTPRG STIP1 SIN3A GMDS ENSA UBP1 MPP2 PSMA3 GOLGB1
USP32 SLC25A25 SYTL2 ZNF782 TDRD3 ARL3 KDM4B RAB14 MYOF TINCR LCORL REV3L MSI2 ADAMTS9 TRERF1 ZNF804B ATG4B FGF13 TMBIM6 SLC4A2 JAK1 NIPAL2 STK4 TCAIM PRAG1
ATF7IP PHIP UPF2 TCFL5 MAP3K1 PIAS3 ZHX3 KMT2C PSMD13 PIK3CB NIPBL ZSWIM6 ABCC1 VPS72 TMEM123 MYO5C SLC7A2 MAFB PSMB4 VAV3 LTBP1 PTGR1 MKI67 WASF2 RSRC1
NRF1 MAN1A2 NEDD9 KDELR2 FEM1B SPINT1 STAU2 SETD5 SCARB1 ZBTB7A BICDL1 WNK1 DCPH1 MIPOL1 TBC1D9B RAB30 NBEA TSLIG1 PROC MORC2 TRIM37 CMTM4 UBE2R2 PTPRJ CDPF1
LRCH1 CLIC1 ST6GALNAC2 ARFGEF2 NFE2L2 ERBIN RBPJ EIF5B PRR14L PRKCE VPS13A DENND5A MLF2 UBR4 CD24 PDSS2 PTPN1 TPD52L1 PPDPF SUMF1 PXDN SF3A3 ZNF518A SET TFF1
MAPK6 GNA12 ERBB4 KLHDC10 SDCCAG8 RAD9A PARD6B HNRNPK HECTD1 PIGX CXXC5 FLNB PRKAR1A ATP1B1 ZNF516 ABHD2 PRPF8 AKAP9 PATJ CRKL ESR1 KIF5B PSME4 SACK1B EPRS1
MREG NSD3 MGAT5 NAA10 CRCP BCL2L1 NME3 USP34 KTN1 CADPS2 ARTN CDK12 TMEM222 MPP7 SEC62 DNAJC22 ABCC5 INTS2 ABHD12 USP7 NALF1 KDM5B NFE2L1 HEATR5A TXNRD1
HSP90AA1 NPY1R NRCAM SPPL2A TRPS1 PCNX1 NSD1 SNTB2 ETFA COG5 TRIM24 SMG1 DCAF7 YY1 STXBP4 THADA FAR1 EMP2 MED13 EIF4G3 SMAP1 RCAN2 ZNF708 NUP160 ICE1
ATN1 MTPN PANK3 HSDL1 YME1L1 MAL2 SULF2 PLEKHH3 STARD10 TANC2 SFSWAP CASP8AP2 TBC1D5 MIDEAS HNRNPA2B1 KIF13A TEX14 PDZD8 CNOT1 BICD1 CTDSPL CSDE1 MYO9A TNKS HSPD1
SH3BP5 SPOP GLCCI1 KAZN DTNA PIGU INTS3 BRD4 ASPM UBE2H SF3B1 OXNAD1 PPP6R3 S1PR3 RAB11FIP3 SLC9D1 EPHA6 DENND4C PTPN4 UBR1 GREB1L SS18L1 MBOAT1

Down-regulated or lower (498):
PSMC2 LYPD6 YTHDF3 DNASE2 ACTN1 WTAP LRP1B TMEM243 NAP1L1 EEF2 ZNRF1 LMNA RBM14-RBM4 RPS21 RPS27 HS3ST3A1 TBC1D8 FOXK2 B4GALT1 AGAP1 PKP4 MICAL3 TBL1X SRSF4 SLC31A1
PPM1D PPM1E LPCAT1 NOLC1 ARID4B ZNF652 TRAP1 SIDT1 CEP95 SGMS1 TEAD1 NR6A1 ARHGAP21 SMCHD1 FYCO1 TIAM1 SUMF2 TPT1 SUPT3H RPL36A NELFB EIF1 TANC1 GATA3 CALU
MARCHF5 GGA2 GNA14 CD81 MYL6 UGGT1 TXN2 TBCD LRIF1 RNASEK YWHAB GNAI3 SGPP1 RFWD3 PPP2R2D PTGES3 CANX TPM1 POLR2L TPM4 CBR4 LGALS3BP NDUFC2 SYT12 NDUFB1
TSEN2 PCED1B CACUL1 TNPO3 ARHGEF11 RPL31 HDLBP SEL1L ZNF638 ZBTB35 CD59 MYO1E MYH9 SFXN1 ZRANB3 EXOC6 RNASEH1 SHTN1 RPL37A CSE1L MVD TATDN1 XPO5 MARVELD2 RPRD2
GFRA1 VRK3 RACK1 COX8A SEC16A RTN4 RXRA CELF1 CRY1 RPS14 ACSL3 KCNK6 ERCC8 ATP6AP1 GAN NBPF12 RPS6KB1 SEMA3C AREG SERPINA2 ZDHHC7 SNRPB NCOA2 SEC11A RPS2
PSPC1 TMEM120B NUP210 RNF121 WDR33 MUC1 MAP3K20 RALY ENOSF1 CALR CTSA TTF2 RPL19 RPS3 ITGB4 STAT2 RPL29 RPS29 DSCAM SLC44A2 HAGH KCNMA1 MRPL13 MGMT MEIS2
DPM1 SF3B3 HSP90AB1 TET2 UBB MYL12A DCAKD TSC22D1 DDX27 VAMP8 SPTBN1 SSR4 ARHGAP17 WWOX ABL2 BSG CST3 CCDC170 RAB6A FAM177A1 MB21D2 PRLR ZSWIM5 ENAH VSIG10
UBTD2 WDR59 DLG1 HMCN1 TRIQK ARHGAP11B H4C3 PHPT1 KIAA1958 CALM2 SETDB1 MASTL GALNT15 NCOR1 NDUFA10 COBLL1 BMPR2 RPL12 VMP1 ARB2A TMEM131L LOC112694756 NUDCD1 SMAD3 ADNP
PLEC RPL27A RPN2 SPPL3 EVL IMMP2L PUM3 MRTFB CHD7 ATXN1 GSE1 ZNF367 SBNO1 FCHSD2 HIP1 ELOVL1 PPIB ARHGEF12 MTDH HSF1 PTRH2 TAMM41 RPL28 GPCPD1 UBE2G1
RPS12 RPS10 XRCC6 RPL30 ACTG1 ANAPC5 RPSA LDLR PSMD12 SMYD3 NCAM2 ENO1 GLE1 APPBP2 ZNF335 UBE2L3 RPL23A SUPT6H HAX1 ARSG ATAD2 GPATCH8 PFKFB3 SVIL JUP
NUP153 MTHFD1 HMGB1 RPLP2 EFL1 MCM6 PTP4A2 SLC7A1 RREB1 FBXO11 RNGTT PCYOX1 RPL35 RPLP1 MDM2 ARFGEF3 ARIH1 LATS2 PRKDC AHNAK SMC4 PUS7 CLTC RPS6 XRCC3
PPP3CB TMEM51 PRR11 EYA2 BRI3BP SMURF2 USP9X JMJD1C IQGAP1 ZFP64 MARCHF6 CBL GALNT10 ABCA12 KIF3B CLDN3 DDX56 SPINT2 EPHA4 ARHGAP10 GRN PI4KA TLK2 TPR HLCS
RPL39 SPECC1 GPC6 RPS27A HSPB1 SKP1 RPL18A NPDC1 RPL7L1 HIPK2 TMEM267 FUS IGF1R THRB DNAJC11 NFATC2IP RPL7 ATAD3A CYBA PCBD2 GFPT1 POTEF FBXL5 ATP9A HIF1A
KRT19 BRIP1 NDUFB10 APBB2 HNRNPA1 ZNF800 LRPAP1 RPS7 TOPBP1 BZW2 NECAB1 THRAP3 SLC4A10 RBM47 DAGLB SYNE2 FNBP4 TMEM184C FUCA2 FAF1 NPEPPS RNF4 PCSK6 ALG13 ILF3
XPO1 SHANK2 EPB41L2 TMSB4X RPS6KA5 WDR62 KRIT1 UBC CTSD TCERG1 PPP1R10 RPL37 CARS2 LLGL2 CCND1 NBPF10 ECE1 MCU RPS18 BMP7 TRMT112 PITRM1 HPCAL1 CHD1L DAD1
RAB31 TFDP2 RPL18 NEMF EIF4A1 CLSTN1 RBPMS YWHAZ FOXN3 ARL15 OGA MAGED2 LRPPRC ITPK1 CELSR1 ERLIN1 PTBP2 UBE2D3 NASP EYA3 B3GAT3 CPSF6 RANBP17 AURKAIP1 MYO10
BRCA1 IL13RA1 BCAS4 CAMKMT TCF7L2 NT5C2 CUL3 SUCLG2 APLP2 HACD3 SRGAP2 FXYD3 IQANK1 CCDC85B FREM2 SMIM44 RAP1GDS1 SCUBE2 CREBBP PITPNA BRAF GANAB RPL27 RPS25 BMPR1A
PRKCSH NPAS3 MAP4K3 L2HGDH ZNFX1 ZMYND8 GATAD2A ABHD3 CHPF RPL8 HIVEP3 STK39 WSB1 ESF1 OXR1 ZNF106 KYNU DSG2 HCFC1 SERINC3 FLNA NOTCH2 MYO16 MGRN1 UGDH
PHF14 EPS15L1 IFI6 MBTPS1 COPA RNF213 KANSL3 MAP4 MALRD1 KMT5B YWHAE PFDN4 NCOA6 TSTD1 SIL1 RPS11 USF3 EIF4E GAPDH RPL13A HOMER2 INTS8 ECHDC2 H3-3B STX6
MECP2 HOOK2 SLC9A7 TMEM245 RPL15 PSEN1 DEPTOR THOC7 BCAT2 CAMSAP2 VAC14 GPHN LRP10 RPS24 RNASE12 XPO4 ATP2B1 RPLP0 XRCC5 OLA1 FANCA SRSF3 TMEM50A
